# SLC30A9

Organism: Homo sapiens
Source: CM4AI KOLF21J CRISPRi Gene Perturbation Atlas, Harmonizome

Up-regulated genes (234):
ABCA13, ABCA9, ACP6, ACSM2B, ADAMTSL5, ADIRF, AMN, ANKK1, ANKRD53, ANXA10, ARMC8, ASCL2, ASCL3, ASDURF, ATP6V0D2, ATP6V1B1, ATP8B4, ATRAID, AURKB, BAALC, BRICD5, BROX, BSND, BTG2, C16orf54,
C16orf78, C1orf198, C1orf53, C4BPA, C5orf46, C7orf57, C9orf152, CABP7, CAPN11, CASK, CATIP, CATSPER1, CCNC, CD36, CD5, CELA1, CFAP107, CFAP47, CFB, CHRFAM7A, CLEC9A, CNPY3, CNR2, COPZ2, CREB3L3,
CSF1R, CST11, CT55, CTRC, CTXND1, CYP2D6, DDX25, DLK1, DLK2, DLX5, DRC5, DRC7, DUSP13B, DUSP15, DYNLRB2, DYRK1B, ECM1, EFNA4, ELAC2, ELOVL3, ENTPD2, ETV2, ETV3L, EVPLL, FABP12,
FAM186B, FBXO41, FNDC5, FRK, FRMPD2, FXYD7, GALNT6, GARS1, GATD1, GC, GDAP2, GFAP, GIPC3, GJB3, GJB5, GPR158, GPR61, GRHL1, HBG2, HLA-DQA1, HOXB2, HSD3B2, ICAM2, IGSF3, IL17D,
IL24, IMPG1, INKA1, INPP1, IP6K3, IRX5, ISL1, IYD, KCNJ15, KCNN1, KCTD4, KIF4B, KRT3, KRTAP5-5, LAMP3, LCT, LENEP, LOC102724877, LRRC31, LRRK2, LY6G6D, LY6K, MAGEC3, MBLAC1, MGAT4D,
MS4A12, MSX2, MYPN, MYZAP, NEIL1, NKAPL, NRG4, NTRK1, NUTM2F, OGDH, OOSP4B, OPRL1, OR2B6, OXT, P2RY11, PASD1, PAX2, PAX5, PAX6, PBOV1, PCDHA11, PDCD1, PDE7B, PGBD5, PIH1D2,
PKP1, PLA2G3, PLA2G4E, PNMA8C, POU3F3, PPP1R14C, PRG2, PRR35, PRSS22, PRTN3, PTPA, PTPN20, PTPN7, PVRIG, R3HDML, RAB7B, RFX6, RPS6KA2, RS1, SASH1, SCAND3, SCRT1, SCT, SGCG, SH3TC1,
SHOX2, SIGLECL1, SIRPB2, SLC1A7, SLC22A9, SLC25A2, SLC25A53, SLC2A2, SLC32A1, SLC35D4, SLC46A2, SLC6A13, SLX1A, SMPD1, SOX14, SOX18, SP5, SP6, SPACA5, SPON2, SRMS, STRADA, STRC, SYNE3, TAS2R46,
TBC1D3B, TCAP, TCF21, TDO2, TECR, TEX35, THAP6, TLDC2, TMEM132D, TMEM171, TMEM212, TMEM225B, TMEM236, TMPRSS3, TNFSF9, TNRC18, TP73, TRIM15, TXNDC2, UBE2F, VAV1, VILL, VSIR, VTCN1, VWA3A,
VWA7, WASF1, WFDC9, XCR1, ZBTB22, ZC3H11D, ZNF705D, ZNF804B, ZNF830
